Gene set: CPC006 HA1E 6H-curcubitacin i-10.0
Species: Homo sapiens
Database: Enrichr library LINCS L1000 Chem Pert
Set type: genes differentially expressed after treatment with a drug or compound
Resource: https://clue.io/

Up-regulated or higher (70):
- AASS (aminoadipate-semialdehyde synthase)
- ABCA4 (ATP binding cassette subfamily A member 4)
- ADAM23 (ADAM metallopeptidase domain 23)
- ADCY2 (adenylate cyclase 2)
- ADH5 (alcohol dehydrogenase 5 (class III), chi polypeptide)
- ALDOB (aldolase, fructose-bisphosphate B)
- AMZ2 (archaelysin family metallopeptidase 2)
- ANK1 (ankyrin 1)
- AP2S1 (adaptor related protein complex 2 subunit sigma 1)
- APOE (apolipoprotein E)
- ASRGL1 (asparaginase and isoaspartyl peptidase 1)
- BTF3P11 (basic transcription factor 3 pseudogene 11)
- C11ORF48
- C2CD5 (C2 calcium dependent domain containing 5)
- CASP1 (caspase 1)
- CCL25 (C-C motif chemokine ligand 25)
- CCNA2 (cyclin A2)
- CDHR1 (cadherin related family member 1)
- CTF1 (cardiotrophin 1)
- DAP (death associated protein)
- DERA (deoxyribose-phosphate aldolase)
- DICER1 (dicer 1, ribonuclease III)
- DST (dystonin)
- EP300 (EP300 lysine acetyltransferase)
- EPOR (erythropoietin receptor)
- ERG (ETS transcription factor ERG)
- ERLIN1 (ER lipid raft associated 1)
- GRID2 (glutamate ionotropic receptor delta type subunit 2)
- GYS1 (glycogen synthase 1)
- HSP90B1 (heat shock protein 90 beta family member 1)
- HSPH1 (heat shock protein family H (Hsp110) member 1)
- IGHM (immunoglobulin heavy constant mu)
- IMPG1 (interphotoreceptor matrix proteoglycan 1)
- INVS (inversin)
- LAP3 (leucine aminopeptidase 3)
- MAP2K2 (mitogen-activated protein kinase kinase 2)
- MEIS3P1 (Meis homeobox 3 pseudogene 1)
- MELK (maternal embryonic leucine zipper kinase)
- MNAT1 (MNAT1 component of CDK activating kinase)
- MRM2 (mitochondrial rRNA methyltransferase 2)
- MT1G (metallothionein 1G)
- MTMR7 (myotubularin related protein 7)
- NBR1 (NBR1 autophagy cargo receptor)
- NCR3 (natural cytotoxicity triggering receptor 3)
- OTULINL (OTU deubiquitinase with linear linkage specificity like)
- PLCE1 (phospholipase C epsilon 1)
- POLR1HASP (POLR1H antisense, pseudogene)
- PPP1CC (protein phosphatase 1 catalytic subunit gamma)
- PRAF2 (PRA1 domain family member 2)
- PTK2B (protein tyrosine kinase 2 beta)
- PTPN21 (protein tyrosine phosphatase non-receptor type 21)
- RNF34 (ring finger protein 34)
- SMC1A (structural maintenance of chromosomes 1A)
- SYNGR3 (synaptogyrin 3)
- TMEM258 (transmembrane protein 258)
- TRIM13 (tripartite motif containing 13)
- UBE2C (ubiquitin conjugating enzyme E2 C)
- XK (X-linked Kx blood group antigen, Kell and VPS13A binding protein)
- YIPF1 (Yip1 domain family member 1)
- ZNF586 (zinc finger protein 586)
- ZNF839 (zinc finger protein 839)
- ZNF84 (zinc finger protein 84)
- ZNF93 (zinc finger protein 93)
- ZNHIT1 (zinc finger HIT-type containing 1)
- ZNHIT3 (zinc finger HIT-type containing 3)
- ZNHIT6 (zinc finger HIT-type containing 6)
- ZNRF4 (zinc and ring finger 4)
- ZP2 (zona pellucida glycoprotein 2)
- ZPBP (zona pellucida binding protein)
- ZRSR2 (zinc finger CCCH-type, RNA binding motif and serine/arginine rich 2)

Down-regulated or lower (53):
- ZNF821 (zinc finger protein 821)
- ARHGAP32 (Rho GTPase activating protein 32)
- GUCY1A2 (guanylate cyclase 1 soluble subunit alpha 2)
- JADE2 (jade family PHD finger 2)
- CHML (CHM like Rab escort protein)
- CPNE6 (copine 6)
- AMDHD2 (amidohydrolase domain containing 2)
- ASAP2 (ArfGAP with SH3 domain, ankyrin repeat and PH domain 2)
- PRCP (prolylcarboxypeptidase)
- ANO10 (anoctamin 10)
- SPAG7 (sperm associated antigen 7)
- DAAM2 (dishevelled associated activator of morphogenesis 2)
- SKP1 (S-phase kinase associated protein 1)
- CALM1 (calmodulin 1)
- ID4 (inhibitor of DNA binding 4)
- HOMER2 (homer scaffold protein 2)
- C11orf71 (chromosome 11 open reading frame 71)
- ZNF83 (zinc finger protein 83)
- LHCGR (luteinizing hormone/choriogonadotropin receptor)
- COL4A3 (collagen type IV alpha 3 chain)
- CCDC33 (coiled-coil domain containing 33)
- OPLAH (5-oxoprolinase, ATP-hydrolysing)
- DPH2 (diphthamide biosynthesis 2)
- HBB (hemoglobin subunit beta)
- PTPRF (protein tyrosine phosphatase receptor type F)
- DNAH6 (dynein axonemal heavy chain 6)
- MAPKAPK2 (MAPK activated protein kinase 2)
- TP53BP1 (tumor protein p53 binding protein 1)
- CTNND1 (catenin delta 1)
- COBLL1 (cordon-bleu WH2 repeat protein like 1)
- BCL6 (BCL6 transcription repressor)
- ARHGAP33 (Rho GTPase activating protein 33)
- CARMIL1 (capping protein regulator and myosin 1 linker 1)
- DDX3X (DEAD-box helicase 3 X-linked)
- ARL1 (ARF like GTPase 1)
- ARID5B (AT-rich interaction domain 5B)
- NUS1P3 (NUS1 pseudogene 3)
- ACSBG1 (acyl-CoA synthetase bubblegum family member 1)
- ASAP3 (ArfGAP with SH3 domain, ankyrin repeat and PH domain 3)
- TSKU (tsukushi, small leucine rich proteoglycan)
- HTR2C (5-hydroxytryptamine receptor 2C)
- ETF1 (eukaryotic translation termination factor 1)
- CCDC40 (coiled-coil domain 40 molecular ruler complex subunit)
- CENPS (centromere protein S)
- DOCK2 (dedicator of cytokinesis 2)
- NUMA1 (nuclear mitotic apparatus protein 1)
- DCP1A (decapping mRNA 1A)
- RECK (reversion inducing cysteine rich protein with kazal motifs)
- CCDC59 (coiled-coil domain containing 59)
- CCNC (cyclin C)
- CHD8 (chromodomain helicase DNA binding protein 8)
- CD27 (CD27 molecule)
- PSMD9 (proteasome 26S subunit, non-ATPase 9)
